Organism: Homo sapiens
Source: Enrichr library RNAseq Automatic GEO Signatures Human
Set type: genes differentially expressed between conditions of a GEO RNA-seq study

Up-regulated or higher (250):
DSE NDC1 MFSD2A WDR77 CCDC86 PPAT RP3-403A15.5 TCF19 SEH1L NOMO1 HK2 CNTROB TNFSF14 CAD HSPH1 CIITA SLC43A3 NME1 KLF5 EPOP IPO9 TAF5 TFRC DRAM1 WDHD1
CCDC18 GINS4 RANBP1 CDC6 POLA1 ARG2 STS THUMPD2 XPO1 SAXO6 MRPS6 BRME1 SLC9A7 ICMT DGKH XRCC2 KNTC1 SFXN1 VRK1 LIF LSM11 CAMK1D CHAF1A MCM8 IDH3A
XRCC5 CLEC7A ZBED2 CTNNAL1 PGP IFI44L TOPBP1 MX1 CLSPN DPY19L2P2 USP37 NOP56 LONRF3 CCDC136 MCM2 TSR1 HELLS HSPA9 UNC13B BRCA1 PPRC1 TOMM40 PALB2 CDC45 FOXM1
CEACAM1 CYP1A1 CD80 FIGNL1 EIF4G1 DKC1 GPRIN1 STIP1 BRIX1 CIP2A PEA15 MAPKAPK3 TDRD7 LTV1 RFC5 GNL3 MYH7 HASPIN OAS3 STARD4 MVK ATP1A1 MEA1 ZC3H4 RUNX1
NUP205 GSTCD SLBP MAST2 RAN NUCLEOLIN RFWD3 DHCR24 SLC25A44 SLCO4A1 CASP3 PARP14 SERPINE2 ACAT2 ATP2A2 ORC6 ELOVL5 CDK2 CCDC73 IDI1 PKM POLE CEP295 EXO1 FASN
PSMC3IP CCDC47 FRMD6 CDK2AP1 DNMT1 CSE1L CDK4 PER2 HLA-DMB B3GLCT CTPS1 TMEM200A NOP2 CCNI2 PHF19 EGFL6 NCAPD3 ASPHD2 TNF MYOF CD40LG DPYSL2 ACTN1 CENPI PDXP
CD70 NEDD9 HRH2 RP11-346C16.2 MCM10 PLK4 EXTL2 CD24 TIMELESS QRSL1 PRRG4 EZH2 FANCD2 SRSF10 SUV39H2 DDC PGAP1 EAF2 DDX21 MMS22L PGAM1 DTL MEOX1 PDIA6 DNA2
ITM2C SUPT16H CDK19 CPAP CCT5 ATAD2 ADCY3 DDX11 TNFRSF8 IFI30 AC079325.6 C1QBP CHEK1 SLC1A5 GJB6 SEPTIN11 LTA SLC16A1 CSF2 POLD3 RP5-862P8.2 IRF4 TRIP10 IVNS1ABP SAMD4A
WDR43 MTCL3 TMEM97 SKA3 AUNIP MUC4 HNRNPAB POLR2H PUM3 MTHFD1 NETO2 PPFIBP1 MCM7 ZNF367 AHR ICOS PAICS ACLY SPRED2 COL5A2 DDX31 POLA2 RFC2 ORC1 BCL2L1
LRP8 PAXIP1 MCM4 IGFBP4 MCM3 FJX1 POLQ CLLU1-AS1 AMD1 CGAS DNAJC6 IQGAP3 GNE HDGF NOLC1 HLA-DPA1 GINS3 IL26 BATF3 BDH1 ATP1B3 CKS1B FABP5 SOCS1 TICRR

Down-regulated or lower (250):
LITAF SNRK ZFP36 SGSH ZFP36L2 GIMAP1 JAK3 CD96 PCMTD1 TRPA1 ACSL6 DYRK2 AP000769.1 PCMTD2 SMAD3 SLC8B1 HCST CD37 CAPN12 PIK3IP1 NMT2 SYTL2 P4HTM SCRN2 IGKV3OR2-268
GIMAP2 GPR155 LY9 CAMK4 KLHL24 THBS3 RABGAP1L ATP6V1G1 CCDC89 P2RX7 CTSF EPB41 PLD2 PLCL1 POLR3GL KLRB1 CD52 HDAC4 SGTB PCYOX1L LSR DNAI2 TLR6 DLGAP4 PDK2
PLAAT4 PNPLA2 B3GALT4 GPCPD1 TATDN3 SORL1 UBL3 ULK1 VIPR1 PTPRC TOB1 FBXO3 ING4 ZMYM1 PTPRJ TRBC1 RNF43 NLRP1 PNMA3 ATM ARMC2 PPIAL4E NHSL2 NR1D2 AGO4
FAM53B BMF GLIPR1 BSDC1 TKTL1 PDE3B SNX18 GIMAP7 ST6GALNAC6 GIMAP1-GIMAP5 ZNF277 ACE GPA33 NUAK2 LMBR1L NBPF15 TOM1 SNED1 ZNF442 LZTFL1 KLF3 YPEL2 ZNRF2 RP11-763B22.3 NATD1
CPT1A CREB3L2 CLCN3 UBE2H DCP2 DPEP2 EEPD1 TRAC TMEM169 DRC2 HBP1 ARRDC2 CBLL1 ZNF831 SPON1 HSD17B11 CDKN1B R3HDM4 ACAD11 APPL2 GPR15 RB1CC1 BCAS3 PDP1 GIMAP4
IQGAP2 GIMAP8 PBXIP1 CARD16 DNAJB1 ARRDC3 NBR1 TXNIP GPR171 ZNF775 TCP11L2 ZNF226 RENBP MRPL10 GOLGA7 MXD1 SLC35D2 FOXO3 TJP3 IL10RA ANXA1 KMT5B NTN4 ERN1 WBP1
CSGALNACT1 NTNG2 SIDT2 TSPYL4 CACNA1I NSUN6 RPL17 IBTK CDC14B RBL2 IL7R YPEL3 RASA3 CTLA4 PNPLA7 TC2N PYHIN1 GALC RP11-677N16.1 NBL1 IL24 ABAT CD84 EDEM3 CTDSP2
CDC42SE1 ABTB1 WBP1L RPS6KA3 WDTC1 FCMR SPOCK2 ITGAX OTUD1 OGT PIK3CA WDR45 RNF125 SARAF SERPINB9 CASP4 STK38 HAPLN3 POLD4 CNOT6L CCDC69 SUPT3H TBCC CBLB MCL1
FAM171A1 TRBV12-3 VPS39 CCNG2 UCP2 ZNF449 PPP2R5C GZMA CALCOCO1 IL6R LGMN CCPG1 MAP3K5 FAM8A1 CTD-2207O23.3 KLC4 PRKACB CXCR6 AKAP7 TMX4 IGBP1 TOMM7 NOTCH2NLA OGA KLHL3
CREBRF RPL13 SSH3 PLXND1 TSC22D3 N4BP2L2 STX5 ABHD14B MXD4 SLC43A1 HDAC5 ATOSA MAT2B AK1 ABLIM1 EEIG1 PORCN RPL13A EMB C16orf54 CRBN GFPT2 PDCD4 TRBC2 NF1

Set: Generates Th17 Pathogenicity Microenvironments GSE148669 1
Study: GSE148669
